GSE162276 5 V 0 ROSIGLITAZONE MOUSE
Mus musculus, Enrichr library RummaGEO DrugPerturbations 2025

Study: GSE162276
Set type: genes differentially expressed after treatment with a drug or compound
Resource: https://rummageo.com/

Up-regulated or higher (5):
- Aamdc (adipogenesis associated Mth938 domain containing)
- Clnk (cytokine-dependent hematopoietic cell linker)
- Cpeb4 (cytoplasmic polyadenylation element binding protein 4)
- Scg3 (secretogranin III)
- Slc26a1 (solute carrier family 26 (sulfate transporter), member 1)

Down-regulated or lower (5):
- Atp6v1c2 (ATPase, H+ transporting, lysosomal V1 subunit C2)
- Cfap73 (cilia and flagella associated protein 73)
- Limk1 (LIM domain kinase 1)
- Mrpl45 (mitochondrial ribosomal protein L45)
- Nucb1 (nucleobindin 1)
